Set: TGFBR1 knockdown 96h HT29
Species: Homo sapiens
Database: Enrichr library L1000 Kinase and GPCR Perturbations
Set type: genes differentially expressed after knockdown, knockout, mutation or overexpression of the named gene
Resource: https://clue.io/

Up-regulated or higher (300):
TSPAN6, ABHD6, P2RX3, SNRNP200, GAN, RPS20, RPL5, DGCR2, YY2, SLC6A6, CPLANE2, ZNF10, TULP1, POFUT2, MTNR1B, ATP6V0A2, RNLS, LALBA, ADAM7, CACNA1S, FOXD2, DOCK9, GNL3LP1, SLC12A4, CACNA1B,
FUT5, ANKRD53, ATXN7L1, CDYL, GTPBP1, PRKAG2, RAB31, TP53BP1, CCDC88C, INPP4A, GLP1R, HOMER2, SMPD3, MRTFA, PHEX, NOP14-AS1, PRDM5, GJB3, MLL4, ACTL7B, SPAG11A, PIN1P1, TXLNG, ATG2A, GRIK4,
BACH1, ALDOAP2, FOXL1, TRAFD1, DEFB126, P2RX2, NIPSNAP1, XYLB, CHM, ELOA2, BRAF, PRICKLE3, TNFAIP1, AKAP6, RECQL5, ERC2-IT1, FETUB, CNGB1, VCPIP1, SNCG, OPRL1, ZCWPW1, ELL, LUZP4, ZNF473,
TEDC2, EEF1G, ADNP, R3HCC1L, PHTF1, AKAP13, RPS19, BTRC, TNKS, GNAT3, PTK2, ATP2B3, OR7C1, RCE1, MKRN7P, PTCRA, CCDC9, RPS4X, BMP6, ENOX2, SENP5, TUBB1, TCF20, TRPC5, INSIG1,
RPS15, ALOX12B, ATP13A3, DHX34, CHRNG, EIF3F, CASS4, RPSA, HTR7, LY6G6E, HLA-DOA, UBA52, CACNG5, ALOXE3, MAGEL2, ZNF197, COPA, TSC22D2, SLC25A14, PLA2G3, CSNK1G1, PCYT1A, TLR6, MAGEB4, TEDAR,
SP4, TP63, BICDL1, TIAM1, RPL37, BTF3, ASMT, NAB1, OCRL, RPS24, SCNN1B, BTBD7, FBXO24, SLC26A1, NFYA, CXCR3, GFRA2, ADAM22, EEF1AKMT2, POU3F4, PCDHA5, AP4E1, WDR25, GFER, ZER1,
ARK2N, APOBEC3F, AFDN, TCF7L2, RPS2, HMGA2, CSN3, RAB40A, NSMAF, SLC39A9, CBLB, PPP4R4, IP6K2, APC2, CHAF1A, POLDIP3, CCR3, RPL24, ADCY8, MAGEB3, PSG1, NUP205, SLC25A30, SZRD1, ADGRE3,
LMTK2, LILRA1, LOC57399, CDKN1A, RPS6, BAZ2A, MYH15, ZNF3, EYA3, PTPN21, NR2C2, ASB7, RAF1, LPA, ADAMTS20, CREBBP, HUWE1, CNOT4, CRH, CDC14A, CYP2F1, MTMR3, TSC22D3, VAX2, LOC100134713,
C22orf31, DLGAP4, KCNV2, SCN7A, HES2, KLHL18, SERPINB8, PLD1, NDUFAF5, EBF2, RPS23, TOX4, CSN1S1, KRT35, SNAP25, STAP2, GDAP2, KDM4A, PRSS23, EXTL3, ITGB3, RREB1, GTF2A1, RPS16, SNX13,
EFCAB6, MKLN1, KRT37, LOC100287483, ZNF510, RPS3, RPL13A, PRMT2IP, BUB1, ANKLE2, ANGEL1, KPLCE, STRN, MMP16, MGAT5, SEMA3D, MYH13, GBX2, MCPH1, TBC1D22B, RPL7A, CDK13, MGAT3, USP9X, GAB1,
KCNQ3, VAPB, FXYD7, IL21R, ZNF614, SPATA31F2P, ZXDB, MAPK8IP3, PTPN12, PDCD1LG2, TRIM15, UST, SPATA31C2, CCDC186, EXD2, RPS29, FOXE1, GPATCH2L, NUP98, RBMS2, MCF2, HCG9, BCL2L11, TCP10L, RPL30,
LIG3, ALX4, AVPR2, AANAT, LOC282997, SPP1, HOXA6, TAF7L, PQBP1, PARD6B, GIT2, ELOA, RNPS1, CIRSR, MTHFR, LOC220077, EAPP, GPX5, RPL4, RBBP9, PCDHGA1, HTR1A, TMEM238L, PABPC1, H3C6

Down-regulated or lower (300):
CUL5, HSPA8, OTUD4, EXOSC10, BAX, ZW10, MS4A5, CCL16, MROH7, KIFC1, S1PR2, GPR31, ADAM2, AGFG2, GARNL3, TRADD, ZC3H7B, CALCR, BLZF1, COL19A1, PUF60, S100A4, DRD3, PKDREJ, SMIM2,
MIF, OPRK1, FOXN3, STK38, SYPL1, CCZ1, PPIA, PSMD7, CNGB3, MRPL19, EIF4A2, KRTAP1-3, APOM, CDC20, GDF10, S100A13, TTC4, SH3BP2, MLLT10, WDR59, G3BP1, GPR25, PTPA, PAPPA2, BCS1L,
PPP6R2, HCG4B, ABCD4, TAS2R8, CSRP1, PPM1A, CDH4, VSX1, DDAH1, TIMM17A, CHMP4A, GTSE1, NPR2, EPHA5, SARDH, LRRC14, ELAC2, DSCC1, RAP1GAP, LIPC, MMP27, SLC38A7, TRIM66, NOS1, NACA2,
MPL, ENTR1, CACNB4, DCHS2, NMBR, CDH9, PLEKHG3, HSD17B11, TCP10L3, DRD2, RRP15, SNX29P2, CCR8, MTTP, CCDC57, CARF, OR1E1, AKIRIN2-AS1, LYZL6, GABRA6, SLC34A1, ETV3, CMTR1, ANKS1B, FAM204A,
BAGE, NR2F6, PTGS2, MTOR, SLC6A2, OR1G1, SLC18A3, HTR1D, OAZ3, GJC2, FNDC8, FMO6P, NR0B2, ADAM30, CLSPN, OGFOD2, GPR50, UBQLN3, CDKN2D, HERC3, ZNF696, HEMK1, GOLGA6A, DTYMK, NAGLU,
SP3P, TAS2R14, WDR74, LIM2, LINC00474, IGHV5-78, SLC22A13, FBXL6, DDX19A, FLJ11710, KIAA0319, PIK3R2, SLC17A2, ARMCX4, KCNAB3, ADCYAP1R1, MYO3A, UNC93A, SLC5A4, MATN1, NUFIP1, NOL7, GLYAT, AURKA, OR11A1,
MBD2, SPAM1, SNX29, PACS1, HOXB8, RAD17, OCEL1, LOC100507164, GPR135, SLC24A1, ANGEL2, LOC441601, LAP3, NSUN5, CYLC2, F2RL3, SLC17A1, KLHL35, RNPEPL1, LZTS1, IARS2, GRIN2B, APBA3, C22orf46P, PPAN,
PROC, FAM224A, MC2R, TOPBP1, YME1L1, DGCR5, COA1, ADGRB3, IMP4, RBM34, UBE2D2, CYC1, CIAO1, ZNF23, KRT8, KRT19P2, SYNGR4, DNPEP, IFNA21, PRAMEF11, STXBP5L, MMP24, DENND2D, FSCN2, SURF1,
DHODH, MUC8, DISC1, PAX4, DCAF4, CEP104, SNTB2, DNASE2B, MIP, RPL21, ADARB2, SDHD, MDH2, OCLM, PGAM1, RPL23A, TIMM9, MCF2L-AS1, PFDN6, OPRD1, PLP2, NPY2R, PREX2, DTNB, BYSL,
RNF8, DCAF8, DNMT1, KRIT1, PCK2, HNRNPDL, TNFSF11, VPS28, CDADC1, SPINT3, SIRT5, KCNH1, LOC145678, CFAP44, THPO, GADD45GIP1, TPI1, TBKBP1, ZP2, HR44, H2AC15, GOLGA2P5, STUB1, EXOC6B, APBB1,
ZNF76, PTPRJ, BRF1, RPLP1, RGS7, HTR3A, HYDIN, DLD, LINC01565, VPS50, CUL9, MIER2, TAS2R9, DLGAP2, PAOX, PRPS1L1, CNKSR2, SHARPIN, TUBG2, GJA9, FMNL1, EMC9, PSMC2, KIAA0408, GPATCH4,
DGCR8, SMR3A, CPN2, TIMELESS, MASP2, CRYBA1, TRAP1, CDH8, KIAA0509, GEMIN6, OR52A1, RGS6, PRKN, IL5, LOC100131825, LYPLA1, TPT1P8, NUP88, ZC3H15, CRYGA, LOC100507009, CAMK4, MPC2, CC2D2B, AMELY
